Gene list: Genes Up-Regulated In iSPNs Of 3 Mon HdhQ50 Vs HdhQ20 PMID32681824
Species: Mus musculus
Database: Enrichr library HDSigDB Mouse 2021
Study: PMID:32681824
Set type: gene signatures collected for Huntington's disease research
Resource: https://www.hdinhd.org/

Genes (11):
Rwdd2a, Atraid, Gpr157, Ydjc, Rad17, Bricd5, Washc1, Prr16, Nosip, Rab27a, Nr1d1
